BRD-K78431006_crizotinib_SKBR3_24_h_3.33_um
Homo sapiens, Harmonizome dataset LINCS L1000 CMAP Signatures of Differentially Expressed Genes for Small Molecules

Set type: small molecule perturbation
Association: gene-small molecule associations by differential expression of gene following small molecule perturbation
Measurement: gene expression by L1000 assay

Increased expression (43):
1060P11.3, BEX1, BNIP3L, CADM1, CCNE2, CD14, CHI3L1, CHI3L2, CHST2, CXCL10, CXCL13, CXCL9, DLK1, DMD, ENC1, FGG, GABBR2, GBP1, GLUL, GNA15, HK2, HMGA2, HOPX, ITM2A, KCNMA1,
KCTD12, MTA1, MYLK, NDRG1, NEFL, NEFM, NR2F1, NRN1, OLFM1, PEG3, PFKP, PTN, RAD51C, SELENOP, SERPINB2, SOX9, SRD5A1, UBE2S

Decreased expression (48):
AEBP1, AKAP9, AKR1C3, ASPN, CCN2, CFH, CHN1, COMP, CTBP2, DPT, FABP4, FABP5, GATA2, GOLT1B, GSTT1, H2BC8, HBB, HLA-DQA1, ID1, IFITM1, INHBA, ITGBL1, MECOM, MFAP2, MT1E,
MT1F, MT1M, MT1X, MYLIP, NAT1, NNMT, PECAM1, PLAGL1, PRKCD, PROM1, PTPRD, RUFY2, SERPINE1, SLC35A3, SPP1, STXBP2, TNFSF10, TSPAN13, UCP2, VAMP8, VWA5A, XIST, ZBTB20
